# PWP2

Organism: Homo sapiens
Source: Harmonizome dataset CM4AI KOLF21J CRISPRi Gene Perturbation Atlas
Set type: gene perturbation
Association: gene-gene perturbation associations by differential expression of gene A following perturbation of gene B
Measurement: gene expression by RNA-seq

PWP2 periodic tryptophan protein homolog (yeast).  (NCBI Entrez Gene Database, 5822)

Increased expression (15):
- OBI1 (ORC ubiquitin ligase 1)
- HMCES (5-hydroxymethylcytosine binding, ES cell specific)
- CDON (cell adhesion associated, oncogene regulated)
- VPS33A (VPS33A core subunit of CORVET and HOPS complexes)
- QPCTL (glutaminyl-peptide cyclotransferase like)
- GDF11 (growth differentiation factor 11)
- DPH2 (diphthamide biosynthesis 2)
- CLTB (clathrin light chain B)
- POLRMT (RNA polymerase mitochondrial)
- PCBP4 (poly(rC) binding protein 4)
- VAMP4 (vesicle associated membrane protein 4)
- KIF7 (kinesin family member 7)
- IL1RAPL1 (interleukin 1 receptor accessory protein like 1)
- PCDH18 (protocadherin 18)
- OXCT1 (3-oxoacid CoA-transferase 1)

Decreased expression (58):
- BLOC1S2 (biogenesis of lysosomal organelles complex 1 subunit 2)
- SMURF1 (SMAD specific E3 ubiquitin protein ligase 1)
- ZNF236 (zinc finger protein 236)
- FLII (FLII actin remodeling protein)
- ZFHX2 (zinc finger homeobox 2)
- NUS1 (NUS1 dehydrodolichyl diphosphate synthase subunit)
- ACVR1B (activin A receptor type 1B)
- CNKSR2 (connector enhancer of kinase suppressor of Ras 2)
- DIXDC1 (DIX domain containing 1)
- PTCH1 (patched 1)
- PYCR2 (pyrroline-5-carboxylate reductase 2)
- ELAPOR2 (endosome-lysosome associated apoptosis and autophagy regulator family member 2)
- MBIP (MAP3K12 binding inhibitory protein 1)
- DDIAS (DNA damage induced apoptosis suppressor)
- ZNF766 (zinc finger protein 766)
- SLC7A6OS (solute carrier family 7 member 6 opposite strand)
- TRAPPC11 (trafficking protein particle complex subunit 11)
- ZNF836 (zinc finger protein 836)
- PEX14 (peroxisomal biogenesis factor 14)
- SCARB2 (scavenger receptor class B member 2)
- COPS5 (COP9 signalosome subunit 5)
- FIRRM (FIGNL1 interacting regulator of recombination and mitosis)
- POLR1G (RNA polymerase I subunit G)
- KHDC1 (KH domain containing 1)
- PMEL (premelanosome protein)
- SLC6A8 (solute carrier family 6 member 8)
- TRAPPC10 (trafficking protein particle complex subunit 10)
- CES2 (carboxylesterase 2)
- QTRT1 (queuine tRNA-ribosyltransferase catalytic subunit 1)
- HAPSTR1 (HUWE1 associated protein modifying stress responses)
- ALKBH1 (alkB homolog 1, histone H2A dioxygenase)
- FUOM (fucose mutarotase)
- RNFT2 (ring finger protein, transmembrane 2)
- DDI2 (DDI proteasomal shuttling factor 2)
- FAM193B (family with sequence similarity 193 member B)
- ZNF649 (zinc finger protein 649)
- CEBPB (CCAAT enhancer binding protein beta)
- DBNDD1 (dysbindin domain containing 1)
- JADE1 (jade family PHD finger 1)
- HAGH (hydroxyacylglutathione hydrolase)
- METTL4 (methyltransferase 4, N6-adenosine)
- MYH14 (myosin heavy chain 14)
- ZNF577 (zinc finger protein 577)
- FKBP10 (FKBP prolyl isomerase 10)
- SNX24 (sorting nexin 24)
- GLT8D1 (glycosyltransferase 8 domain containing 1)
- ZDHHC14 (zDHHC palmitoyltransferase 14)
- LANCL2 (LanC like glutathione S-transferase 2)
- FZD5 (frizzled class receptor 5)
- ATF7 (activating transcription factor 7)
- DHPS (deoxyhypusine synthase)
- TMEM203 (transmembrane protein 203)
- ACAD10 (acyl-CoA dehydrogenase family member 10)
- LYPD6B (LY6/PLAUR domain containing 6B)
- TDP1 (tyrosyl-DNA phosphodiesterase 1)
- MVD (mevalonate diphosphate decarboxylase)
- PIGX (phosphatidylinositol glycan anchor biosynthesis class X)
- SYT17 (synaptotagmin 17)
